Organism: Homo sapiens
Source: Enrichr library LINCS L1000 Chem Pert
Set type: genes differentially expressed after treatment with a drug or compound
Resource: https://clue.io/

Up-regulated or higher (53):
ABCA5, ABCA6, ADH5, ARHGAP25, ARL6IP1, ASRGL1, BAIAP2, C5, CALU, CARMIL1, CCL18, CCL25, CD80, CDH3, CEP72, COQ8A, CREB1, CROCC, CRYGC, CTF1, CYP3A43, DHRS12, DKK3, DOCK9, DPM2,
EDA2R, EFCAB11, EPAS1, FFAR2, FOXF1, GABRA4, GM2A, HCFC2, HDAC6, HSD17B11, HSF1, JPT2, JUN, KIF5C, MFNG, NPHP4, NUP62, PKLR, PKP3, PYGL, RBM15B, SH3BP5, SLC5A6, SMNDC1, SOX11,
SOX4, UTP14A, ZNF783

Down-regulated or lower (30):
- ACAA2 (acetyl-CoA acyltransferase 2)
- ADAM17 (ADAM metallopeptidase domain 17)
- AGRN (agrin)
- ALDH7A1 (aldehyde dehydrogenase 7 family member A1)
- BAD (BCL2 associated agonist of cell death)
- BCAT2 (branched chain amino acid transaminase 2)
- CD3G (CD3 gamma subunit of T-cell receptor complex)
- CD4 (CD4 molecule)
- CDC14B (cell division cycle 14B)
- CFLAR (CASP8 and FADD like apoptosis regulator)
- CGA (glycoprotein hormones, alpha polypeptide)
- COPZ1 (coat protein complex I subunit zeta 1)
- DECR2 (2,4-dienoyl-CoA reductase 2)
- DR1 (down-regulator of transcription 1)
- DRD1 (dopamine receptor D1)
- DSP (desmoplakin)
- EED (embryonic ectoderm development)
- ELK4 (ETS transcription factor ELK4)
- FKBP4 (FKBP prolyl isomerase 4)
- HSPH1 (heat shock protein family H (Hsp110) member 1)
- IGF2R (insulin like growth factor 2 receptor)
- IGHM (immunoglobulin heavy constant mu)
- IL16 (interleukin 16)
- JMJD7 (jumonji domain containing 7)
- KRT84 (keratin 84)
- MAP7 (microtubule associated protein 7)
- MELK (maternal embryonic leucine zipper kinase)
- NR0B2 (nuclear receptor subfamily 0 group B member 2)
- SCP2 (sterol carrier protein 2)
- SLC38A7 (solute carrier family 38 member 7)

Gene list: CPC013 HEPG2 6H-BRD-K16541732-10.0
